BRD-K33787033
Homo sapiens, Harmonizome dataset LINCS L1000 CMAP Chemical Perturbation Consensus Signatures

Set type: small molecule perturbation
Association: gene-small molecule associations by differential expression of gene following small molecule perturbation
Measurement: gene expression by L1000 assay

Increased expression (242):
DSP, LGR5, ZNF783, WNT2, TRAPPC6A, KAT6B, GSAP, GNB5, DGKB, MEFV, DYNC1I2, EYA3, ZNF767P, CNKSR2, ATAD2B, AGTR2, MYLK, SLC8A2, ANP32A, ANAPC13, LARP4B, TSPOAP1, ERLIN2, ARL2, STK25,
DENND5A, TZMP1, OXSR1, PTGIR, ACTR3B, FASTK, TMEM134, ITGB5, EIPR1, SSH3, NOP10, DPY19L2P2, CYLC1, ZFY, TUBB1, CPNE1, MACROH2A1, KIAA0319, HSP90B2P, FCAR, CFLAR, IQSEC3, GPR6, PHACTR1, TBC1D1,
GIGYF2, PSMD1, PROM1, NOL9, EIF3F, DDHD2, IL15RA, UNC13A, BCL2A1, DHX35, FADD, LRRC14, HIBCH, KLF8, DCTD, SDR39U1, ANO1, NUMA1, MSL1, DYNC1I1, BBS1, GYPB, REPIN1, MITF, MTUS2,
GGA1, PJA1, MSL3, ACTN1, ZBED5, POLD3, APLP1, NT5C2, LRRK1, TAF6, IGSF6, CPN1, TESMIN, FAM32A, SFI1, MNDA, TMCO6, CNKSR1, SLC2A3, FAM204A, RFC4, C2CD3, AMPD2, STARD8, EGLN1,
FZD5, GYPC, FIRRM, RFX3, LIG4, BTBD8, DIDO1, PTPRM, BCL11A, IFNA4, ARHGEF2, KCNA4, TNFAIP8, CSTPP1, PANK4, COL4A6, SCMH1, RAB1B, FHIT, WBP1L, RAG1, EMSY, MLH1, CDC16, KAT5,
ZNF692, RIPK2, IFT46, VPS35, DDO, NUCLEOLIN, HAUS5, PPFIA1, AP3M2, IQCB1, UBE2V1, PFN2, NECAP2, RUFY1, TCL6, PRCP, AKR7A2, CFAP74, KCTD7, EPCAM, DENND2D, TAS2R14, RPL22, HINFP, GDI2,
EI24, FIG4, RBMS1, SORBS2, SAXO6, SETBP1, LINC00339, CCDC81, BST1, CEBPD, LY6G6D, CYFIP1, CXCL8, FBXL2, AFTPH, DLGAP2, RAPGEFL1, IFNB1, PPFIBP2, TYW2, LRRC61, TRIP4, APTX, ASMT, OTUB1,
FBXO46, SLC25A12, PIK3CB, NALF2, SPINT2, DHDDS, CCND1, MAST2, NDUFS3, ANKRD55, PCBD1, LRRN2, C2CD2L, FAM50B, SERPINB2, SQOR, LLGL2, NDRG3, SPP1, ATP5MG, MAGEA8, CDC42BPB, DCAF8, SPAG7, RRAGA,
PPP6R3, HHIPL2, JUP, PLCD1, SRRM1, ITGBL1, ITGA2B, POU2AF1, PTPRN2, HOXA11, QDPR, SPAG16, PLA2G1B, CHMP2A, USP9Y, GSTM3, NARS2, IL1B, NDUFA10, BTK, KCNA5, TCF25, PTPN12, TBX2, LZTFL1,
SLC25A36, ASH2L, COPS6, PARL, HMGCL, MSRB2, GPN1, CHST1, NLRP3, GRIA2, TMEM186, PID1, MRPL20, ORAI3, SEPTIN11, FPR2, JCAD

Decreased expression (311):
UFM1 PIWIL2 AGL MAP4K1 DCAF4 CAV2 PTPRZ1 FEZ1 POU3F1 CHD1 RGS17 HSDL2 EGFR TNFRSF10B PBRM1 SLC35A3 RHOBTB3 LIMD2 CCDC70 ASTN2 CLDN14 KLK14 DDX11 GFRA2 CATSPERG
RGS6 EBNA1BP2 CD3G IFI44 CCR4 CARD14 ZNF395 CC2D1A SRPX S1PR1 NR4A2 SOX21 PAX7 ZNF550 TANC2 CITED1 RYR1 FNDC8 GALNT8 CCDC102B PCDHGA1 PIN1P1 UCHL3 PROSER1 MED4
FYN EPB41L4A TRPM8 ARHGAP4 PCSK7 GAPVD1 CALCR DBF4B GALR1 MICA DISC1 PKIA HSF4 HGFAC ASCC3 ADCY1 TMEM50A NOC4L PGF FKTN NLGN3 MTMR10 BAZ2A NEDD9 NPFFR1
IFI44L IL13RA2 PLAAT3 GTF3C4 SLC17A4 SC5D NR6A1 CKAP2 NT5C3A PRSS50 GOLPH3 KLHL4 FZD3 NRG2 KCNE1 RPIA H2AP ENTPD5 SLC25A42 PFKFB1 PRDX2 SYTL2 G3BP1 MX1 ABCA8
PANK3 IFNW1 OSBPL7 EHD4 OPRPN PPP2R2D SGCE BTBD18 MLXIPL CORO7 REEP5 SCN7A SRPX2 PSMF1 ALLC ANGPT2 DNASE1L2 RDH5 AQP7 ASPA TUBB2B ATAD5 SPATA6 ZC3H13 WNT1
WNT7A INHBB SOX2 CRABP2 MICB TMX4 FBXW2 CYP1A1 ETNK2 NR5A1 LRRC3 CTSW GRIA4 SEC14L4 SHMT1 ARR3 SULT2A1 NBR2 IFI27 FZD9 GALNT6 TNXB DDX18 TDRKH MTUS1
SIGLEC8 OXTR LGALS3 SCRT1 PRAMEF11 PITX3 TENT5A SKP1 WBP4 CDON NYX KLHL11 EFR3A FOXD3 ARF4 TERF1 PDZD2 ITGB7 NPIPB3 OMP TRAPPC8 FMNL1 TLX2 DCHS1 HS3ST3A1
RAMP3 ACVRL1 ALX4 NRCAM KLK15 STK10 POLR2J4 SLC27A6 ISG15 HMOX1 IZUMO4 CNNM4 ZNF778 RAP2C GDPD3 SLC4A8 NPPC NTRK1 PCDHGC3 ABO GRM2 TAOK1 ZNF721 INSL6 ARHGAP19
IL21R MOCS1 MARCHF6 ADGRB1 ADH1B EFNA2 ST3GAL4 PDCD2 PHKG1 PREX2 CCNJL TSSK2 APOBR GSTA1 PRPF40A CAPN5 ANGPTL4 GAP43 MLLT1 NT5M SLC19A3 SDHA ITGA7 BCAS3 DNAH17
COX5A CRYBG1 IDH3A CBFB EPAS1 NECAB3 ISOC1 GPC4 PEG10 NOS2 ATP8B1 NEUROG2 CLUHP3 HAPLN2 LSP1 CTNND2 SGPL1 JAM2 GRK4 SIPA1 ITM2B SOX3 ZNF562 PRKAR2A HDHD3
TMEM59L TIMM44 SAP18 OR3A3 OR10C1 DAG1 SLC16A3 SAP30L ABCB4 CHRNA9 HTRA1 NTN1 DPYSL2 TPSD1 SLC46A3 PITPNB SAMHD1 PAEP PECR GJA5 ITGB8 CIDEC PCDHA10 KITLG MIA
SCD BCAT1 MOB3B TRABD PARP4 ECE1 CLCA1 NUDT15 CD70 BMAL1 EZR CYP11A1 MLN UPP1 DENND1C TACO1 SULT1B1 IPO13 SYNJ2BP COLQ CDH18 LYPD1 NKAIN1 GABBR2 ATP6V0A4
MMP10 ALDH3B2 CSF2RA LCAT SORBS1 PIK3CA SLC20A1 ENTPD6 EDC3 MVK PITPNM3
